Organism: Homo sapiens
Source: Enrichr library L1000 Kinase and GPCR Perturbations
Set type: genes differentially expressed after knockdown, knockout, mutation or overexpression of the named gene
Resource: https://clue.io/

Up-regulated or higher (300):
AAK1 ABCC5 ABCF2 ADD2 ALK ANKH AOC2 AOC4P AP3D1 ARHGEF11 ARHGEF12 ARHGEF15 ARHGEF2 ARL4D ARSD ATP2B3 ATP4B ATXN2L AVPR1A B4GALNT1 BAZ1B BCL9 BEGAIN BTK BTN2A3P
C14ORF56 CABP2 CACNA1B CACNG5 CATSPERG CD84 CDH9 CHIA CHRNA10 CHRNA4 CHRNE CHST3 CHTOP CIZ1 CLTC CMKLR2 CNKSR1 CNOT4 CPNE6 CRHR1 CRX CRYBA4 CRYBB2P1 CTSD DAGLA
DCAF13 DCAF8 DDR1-DT DDX49 DELEC1 DHX34 DIS3 DKFZP434C153 DLG4 DNAAF8 DNAH2 DOCK6 DPF3 DRD4 DYM EDEM1 EFCC1 EHBP1L1 EIF2B5 ELK4 ESRRA EXOC7 EXTL1 FAM106A FAM110D
FASLG FBXL18 FBXW10B FGF23 FLJ11710 FOXD3 FTL FUT2 GABARAPL3 GAS8-AS1 GCM1 GDPD5 GGA3 GHR GIPR GLRA1 GMEB2 GNAT1 GP9 GPD1 GPR32 H2BC14 H2BC3 H3C11 H3C12
H6PD HBBP1 HCRTR2 HNF4G HNRNPUL1 HOXD9 HSD17B3 HTR7P1 HUWE1 ICA1 IGH IGSF9B IL23A IL3 INPP1 INTS15 IRGQ ITGA2B ITGB3 JMJD6 KCNH4 KCNJ14 KIAA1654 KIF1C KRTAP5-9
KSR1 LCOR LIM2 LIMS2 LINC00652 LOC100130354 LOC100507164 LPCAT3 LRIT1 LRP1 LRP6 MADD MAGEC3 MAPK13 MAPK4 MAU2 MCFD2 MECP2 MED12 MED8 MGAT5 MIF MON1B MPIG6B MROH7
MRPS12 MTERF4 MTHFSD MTOR MTUS2 MYO10 MZF1 NACA NAGLU NCLN NCOR2 NCR2 NDUFAF5 NFIC NHERF2 NIPAL3 NKX2-5 NOL8 NOL9 NOS2 NR2E3 NTNG1 NUP188 OLAH OPRD1
OR1A2 OR52A1 OR6A2 OR7E24 PACSIN3 PARP11 PART1 PCDHGA8 PCSK7 PEX5 PFKFB4 PHF8 PHLDB1 PICK1 PIGQ PITPNM3 PIWIL2 PLOD3 PPBPP2 PPIEL PRDM16 PRG4 PRKCQ PROSER1 PSD
PTK2B RAB11FIP2 RAB31 RAC2 RAD23A RAD52 RANBP10 RAP1GAP RASAL2 RECQL5 REXO4 RHAG RIF1 RNF17 RNF216 RNPS1 RPAP1 RPL12 RPL18 RPL35A RPLP1 RPS16 RPS19 RUSC2 RUSF1
RXFP3 RYR2 S100A4 S1PR2 SAA3P SAA4 SCARB1 SCN4A SEC24D SEMA7A SENP3 SIGLEC6 SIGLEC8 SLC2A4 SLC4A5 SLC52A1 SLC7A4 SMG6 SMG7 SMR3A SNX11 SOCS3 SOX5 SP3P SPATA6L
SQSTM1 SREK1 SSTR3 SSUH2 STK25 SUPT5H SYMPK SYT12 SZT2 TAOK2 TBL1Y TBX2 TBX6 TBXA2R THOC5 THRA THRB TIAM1 TIMM22 TMSB10 TNFRSF13B TNXB TRBC2 TRHR TRIM10
TRIP11 TUBB1 UBE4B USP22 VAC14 VAV3 VN1R1 WDR77 WNT8B WSCD2 ZCCHC14 ZER1 ZIC4 ZNF142 ZNF154 ZNF202 ZNF221 ZNF224 ZNF235 ZNF324 ZNF335 ZNF45 ZNF473 ZNF576 ZZEF1

Down-regulated or lower (300):
TRAIP, EXOG, AGO4, SCAND2P, IVD, KLF12, ZNF205-AS1, MYT1L, ZKSCAN3, FARS2, LRRC8E, DDHD2, ADAM20, ADGRE3, ZC4H2, LARP4B, RPL7A, GNAS, RIMS1, SLC11A2, THTPA, EEF1A1, FRK, EDN1, PSPC1,
RPL23A, RPL3, BRF2, AKR7A2, UBE2N, CALD1, GP6, FAM184A, ANKRD46, TBL2, HSF2BP, RPL32, RPLP0, TMEM242, LDHAL6B, SRSF4, SPINT3, TUBA1B, SLC30A4, CHRNB3, NDST3, ACVR1B, TPT1, RALB, VAPB,
R3HCC1, DIMT1, KDM4D, HMGCR, KIAA0087, HSD17B8, STMN1, ELAVL2, ERC2-IT1, IMPG2, ORC3, GNGT1, RGS7, RPS18, SERF2, FANCG, RPA2, TRPC6, ATXN7L1, ID2B, TMEM97, RND2, CFAP70, KIR2DL1, MPC2,
ELL, PRKN, OAS2, EID1, SNTG2, ADAM3A, YY1, CSPG5, ANKS1B, CCHCR1, CRISP1, GUCA1B, GABRB3, ARHGEF26, PPP2R2B, CRBN, TSPY1, PRMT2, AMELX, RPS13, PPP2R5D, RBBP9, NHLH2, SCAPER, TRPC3,
BBS10, MCF2L2, LILRA1, KCNQ3, ADAM22, UBE2D2, SCN7A, ANTXR1, WDTC1, TUBA1C, ZNF280B, PHTF2, DMC1, DNAJC8, NUCB2, CTDSP1, TNFRSF21, ELP4, PHF20, PTPN21, TMOD2, SOX30, SPACA1, CZIB, EFCAB11,
IRX4, DOCK9, MAGEB4, ZBTB25, FAM66D, NCOA2, ACAT2, SRI, RPS6KA6, FHL5, PYCR3, XYLB, LINS1, ZBTB32, PGLYRP4, SCCPDH, LUZP2, RWDD2A, GTSE1, NUDC, SRPK2, MKS1, HMGB1, GMEB1, ALPL,
UNC5C, MMP27, ADAM7, PGRMC2, SLC18A1, TBCA, ZNF467, ETV3, DHRS7, ACHE, MYEF2, MED31, MXD3, TDRD1, TBC1D19, PWP1, DLGAP2, WASF3, PKLR, SLC25A21, LTB4R, STOML1, RBMX2, SLC25A14, STXBP5L,
CCSER2, BBS7, IFT22, RAB2A, NMT2, CDK1, IRS4, RPS3A, TLL1, DDX25, ACADSB, KIF2C, AGRP, ABHD14A, CDH20, DEFB126, WDR48, CCDC15, GAPDH, GOLGA6A, VPS28, SIRT5, MC5R, RPL27, EXOSC7,
NDST4, RPGRIP1, MTNR1A, RAD51D, USP2, KLHL35, NPAT, MPPE1, PPFIA2, MKRN2, EDDM3A, DCAKD, SMIM8, SBSPON, HTR5A, TPSG1, HADHB, AKAP6, RAB5A, TSPYL4, TMA7, EVI5, ADCK2, GRIA4, PPCDC,
CEP41, MERTK, ZNF250, OSGEPL1, MYCBP, TP53AIP1, CDKL3, ASTE1, RPS23, FFAR2, MAK, MCF2, SUV39H2, STMN3, RPL9, FANCA, KRTAP4-7, PPIA, LHX1, ATP6V1G2, SELPLG, ISG20L2, PSMB1, IARS2, NOCT,
IL5RA, LMAN2, MAP2K5, HERC3, SCAMP1, GTF2H5, SPATA6, AARSD1, DNM1L, IFIH1, HGH1, IQCH, H2BC15, THNSL1, FAM8A1, PKP4, CADPS, SIRT4, HTR7, KLHL36, QKI, COG2, NR2F6, CDKN2A, RPS10,
SLC19A1, SHMT1, BLCAP, VDAC3, GEMIN8, CCDC28B, ZNF391, AQP4, NSUN3, HNRNPC, PEX7, RPL41, ELSPBP1, ARFIP1, SUCLG2, CLCN2, SRP9, ARL3, GMNN, ATG3, CD320, AMELY, RPL21, OCEL1, RPS4X

Gene list: JAK1 knockdown 96h HT29
